Gene list: CPC014 HEPG2 6H-BRD-K56343971-10.0
Species: Homo sapiens
Database: Enrichr library LINCS L1000 Chem Pert
Set type: genes differentially expressed after treatment with a drug or compound
Resource: https://clue.io/

Up-regulated or higher (42):
ACSF2, ADD3, AKR1C1, AOAH, ASRGL1, ATF4, ATXN7L1, BCR, BMP8B, C1orf35, C5, CAPNS1, CAPRIN1, CCR1, CD40, CDHR1, CLPP, COL19A1, CPN2, CROCC, CYB5B, DHRS12, DHX38, DKC1, EBP,
EGR4, FAM184A, GABRP, GBE1, GRID2, HEMK1, HLA-DOA, JUN, LOXL1, NUP62, PYCR1, RAB11FIP2, RMC1, TBC1D31, TMEM50A, VPS28, WIPI1

Down-regulated or lower (50):
- APMAP (adipocyte plasma membrane associated protein)
- HMOX1 (heme oxygenase 1)
- IQCK (IQ motif containing K)
- LARP1 (La ribonucleoprotein 1, translational regulator)
- KIAA0509
- NRXN2 (neurexin 2)
- PRPF18 (pre-mRNA processing factor 18)
- EDA2R (ectodysplasin A2 receptor)
- PMP22 (peripheral myelin protein 22)
- ZNF148 (zinc finger protein 148)
- CARTPT (CART prepropeptide)
- ANK2 (ankyrin 2)
- CTNNA1 (catenin alpha 1)
- ID3 (inhibitor of DNA binding 3)
- CUL9 (cullin 9)
- OPRM1 (opioid receptor mu 1)
- RPL18 (ribosomal protein L18)
- NPBWR2 (neuropeptides B and W receptor 2)
- OR10J1 (olfactory receptor family 10 subfamily J member 1)
- DTNB (dystrobrevin beta)
- NOX4 (NADPH oxidase 4)
- ID4 (inhibitor of DNA binding 4)
- RREB1 (ras responsive element binding protein 1)
- CDKL3 (cyclin dependent kinase like 3)
- MELK (maternal embryonic leucine zipper kinase)
- SSTR3 (somatostatin receptor 3)
- IFT122 (intraflagellar transport 122)
- IDH1 (isocitrate dehydrogenase (NADP(+)) 1)
- CORO1A (coronin 1A)
- PKLR (pyruvate kinase L/R)
- ANKRA2 (ankyrin repeat family A member 2)
- PREPL (prolyl endopeptidase like)
- RACGAP1 (Rac GTPase activating protein 1)
- ALOX5AP (arachidonate 5-lipoxygenase activating protein)
- IFT74 (intraflagellar transport 74)
- PARM1 (prostate androgen-regulated mucin-like protein 1)
- KAT8 (lysine acetyltransferase 8)
- PLXNA1 (plexin A1)
- AQP1 (aquaporin 1 (Colton blood group))
- BNIP3 (BCL2 interacting protein 3)
- RFPL2 (ret finger protein like 2)
- HUS1 (HUS1 checkpoint clamp component)
- NQO2 (N-ribosyldihydronicotinamide:quinone dehydrogenase 2)
- CYP2E1 (cytochrome P450 family 2 subfamily E member 1)
- COPZ2 (coat protein complex I subunit zeta 2)
- ZNF821 (zinc finger protein 821)
- ENPP1 (ectonucleotide pyrophosphatase/phosphodiesterase 1)
- HSPH1 (heat shock protein family H (Hsp110) member 1)
- CDC14B (cell division cycle 14B)
- DDX28 (DEAD-box helicase 28)
